# BRD-K74129999

Organism: Homo sapiens
Source: Harmonizome dataset LINCS L1000 CMAP Chemical Perturbation Consensus Signatures
Set type: small molecule perturbation
Association: gene-small molecule associations by differential expression of gene following small molecule perturbation
Measurement: gene expression by L1000 assay

Increased expression (188):
CXCL3, G0S2, CIRBP, DEDD, TBL2, ARID5A, YBX2, SRPRB, DMRT1, GSTT1, TIMP2, KLHDC2, SASH3, SPI1, GUSB, ASS1, GOLT1B, PDSS2, ZNF669, PINLYP, KDM6B, UPP1, DECR1, SPSB1, TM4SF5,
GMNN, DHPS, CDH18, SIKE1, CNTN1, TNP1, TMEM106B, CCL20, HESX1, VPS37B, REG1B, RBFOX1, SMARCD2, TSPYL2, HPRT1, AKIRIN1, OSBPL8, MDH2, SKAP2, IL1B, MIA3, STAG3, MT1X, CYP51A1, PYGB,
NAPA, ARL4A, ACSL1, BMAL1, B4GAT1, GET3, PLK3, ICA1, ERI3, SURF1, DCAF15, SNCB, PHLDA2, CEP15, TMEM184C, RAB8B, FERMT2, IRF7, ARRB2, CXCL2, GID4, TAGLN, ZFPM2, SH2B2, C5AR1,
ENTPD6, CENPT, COLEC11, CSK, TSNAX, CHIC2, GRK6, TAGLN3, TUFT1, ADAM17, ACSL4, ZC3H12A, HPCAL4, GYG1, SBF1, DENR, GCAT, ICOS, MYBL2, ZCCHC10, HCFC2, IER3, CST8, FPGS, TDG,
MT1HL1, PAQR3, GRIN1, LSP1, COPE, WASL, ATP2B2, RNF19B, PLA2G2A, AOX1, IFRD1, YJU2B, KCTD13, IZUMO4, APOD, RHBDD3, DEGS1, LEFTY1, ATPAF2, PMS2P5, GSK3B, MMP10, ROBO1, CKM, RASL11B,
TGM3, PIM1, RAB5A, NRXN2, FUT1, SPINK2, PTPN21, MMP19, PRL, SCN2A, RIMS3, CAMK1, FUT6, LCN2, PRM1, RHCG, UFM1, SLC16A7, ATG4B, ICAM1, SOD2, MT1H, SOCS3, H2AC25, ZNF136,
CHAC1, CYTH4, SMCP, SYT17, RAP1GAP2, CMPK1, UBE2D1, NBEAL2, LAMA2, TXNL4B, TLE3, TRAPPC2, ZBTB48, ELAVL4, SLC25A4, MUC3A, GPR17, ETFB, GPR19, NUDT15, GPR35, SYN1, MAP1LC3B, CGREF1, TNNT1,
CBX8, PLEKHO1, KCNK10, CACNG4, WTAP, MAB21L1, RNFT2, BIRC5, PTGDS, ELOVL4, ARHGEF3, GRIK2, ICOSLG

Decreased expression (241):
CDK2, PER3, DCTD, NFX1, ZNF609, TCERG1, MYOF, MSH2, ZNF638, NUP205, PARP4, TRIP11, NSD2, C2orf68, DDX46, DHX57, NEK9, PLCE1, AP3B1, POLR1HASP, URI1, MELK, AQR, UBE2A, ALDH18A1,
CDC16, TAP2, ARL4C, MS4A2, EXOC2, TRAM2, PDCD11, CUL4A, ANAPC1, RBM19, MAPK14, GNAQ, INTS9, MTM1, ANKRD17, ITGB1, ANKRD26, NMBR, POGK, XRCC5, AHNAK, IK, ECPAS, SMARCAL1, POLA1,
TMEM109, ROCK2, PHF3, CDC123, C2CD3, NEDD4, MTO1, RUFY1, FAM20B, NPY1R, CNPY2, ZNF395, ICMT, THOC2, IFNA17, EDRF1, PPWD1, GCLM, SRPK1, SIK2, PDS5A, TFDP1, SMC2, PDE6B, LARP4B,
TDP1, SEC23IP, LGR5, ZNF197, LPAR3, CAPN2, TRPV2, SEC14L5, PABPC1, XPC, IDE, ALG8, GRIA2, SUPT20H, RNF111, PIGG, CASK, SKAP1, LMAN1, DPAGT1, AGBL2, PCBP1, RTCA, MVB12B, NCK1,
RRP1B, CCL18, WNT5B, SRSF1, NNT, COPB2, LRP5L, GPR88, CERS2, MAG, RARS1, FIRRM, CD177, KIF2A, PDE8A, ACSM3, GDF5, IFNA10, FNDC3B, RPS2, USP12P1, RFX5, MDFIC, PDE6A, CDK5RAP2,
ATP2C1, U2SURP, MYLIP, TFCP2, EP400, PUM3, ITPRID2, NUCLEOLIN, NEIL3, MMP28, DDR1, SLC20A2, ECHDC1, SPG21, CAPRIN1, JAK1, PHIP, NUP98, PURA, THAP11, PAPSS1, SENP7, MCM10, SPTBN5, PRMT2,
KIF13B, DOCK1, HTN1, YWHAH, CEP350, RACK1, NSMCE4A, MSANTD2, NCBP1, ADAM10, SAXO6, UNC5B, SCP2, LAMC1, DNAI4, PTGDR, ZC3H4, TBL1XR1, SKIC3, EMP3, DHX9, SIK3, TAL1, IFNA7, EIF4B,
UTP25, SLTM, KLHL9, EIF6, BARX1, PAAF1, DLG1, PPBPP2, DTX4, SEPTIN11, METTL3, JCAD, PTPRN2, TLR3, NSMAF, IL13RA1, BICD2, VCP, PTPN12, EMSY, PIK3R4, ZNF141, KIF5B, NPAP1, TPBG,
FBXL7, CTSS, GTF3C2, BMS1, METAP2, FLOT1, HLA-B, HAS2, PI15, HDAC3, HLA-DQA1, STAG1, USP34, WWC3, XCR1, NPHP4, TLX1, CTNNA1, ENTREP3, SEPHS1, KRCC1, PDZK1, UNC93A, ERCC5, PTK2,
PCID2, PSMD1, ZNF835, REPIN1, MECOM, ZNF22, ZNF135, MAN2A1, TUT4, PIR, RDH8, NEO1, TMEM43, RTP4, DDX23, HARS2
